Gene set: olaparib_Hs 766T
Species: Homo sapiens
Database: Harmonizome dataset Tahoe Therapeutics Tahoe 100M Perturbation Atlas
Description: olaparib perturbation in Hs 766T cell line (Tahoe Therapeutics)
Set type: drug perturbation
Association: gene-drug perturbation associations by differential expression of gene following drug perturbation
Measurement: gene expression by RNA-seq

Increased expression (100):
FLNB, CLU, NAMPT, GPRC5A, CEMIP, ITGA6, MEF2A, BCL2L1, ITGA2, TRIO, NDRG1, KRT17, PTMA, PRELID2, OGA, PHLDB2, CUL4B, FOXO1, EMP1, RBM39, PLAT, B2M, ANKRD33B, DHRS3, KIAA1217,
ARRDC3, ANLN, PPFIBP1, FOXP1, NEK7, MYOF, NRG1, YBX3, SERINC3, ETS1, DDX60L, MINDY2, SULF1, ARL6IP1, CTNND1, NAB1, NR3C1, HSD17B2, AHNAK, RIN2, RICTOR, ITCH, EZR, DOCK5, ASPH,
METTL15, MYH9, BLCAP, LNPEP, NPM1, ARHGAP21, UACA, GOLGA4, EHF, PLEKHA1, NCOA3, SLC45A4, ITSN1, TMSB4X, SLC6A6, CD99, PTPN13, ACBD3, ANXA2, KDM3A, COPB1, KMT2E, TSC22D1, ARFGEF2, RNF19B,
LMNA, ADAM10, CTNNA1, TOP2A, SPATS2L, KLF7, ITGB1, CAMK2D, PTPN1, PDLIM1, KTN1, PDK3, CALU, ESYT2, AKAP9, ENO1, SDC4, PDGFB, NPEPPS, ERC2, FAR1, LIMA1, BIRC2, TNIP1, TMSB10

Decreased expression (100):
PALM2AKAP2, CD55, LMO7, SLC35F3, INTS6, HSPG2, KCNMA1, PDLIM5, PDE4D, ABI3BP, FTH1, GBE1, HMGA2, HIVEP3, POTEF, SULF2, ANO1, RASAL2, ZSWIM6, MTSS1, PLS3, HERC4, LAMA5, GRB10, ALCAM,
HSP90AA1, TIMP3, EGR1, RAI14, NAV2, CDK6, SQSTM1, PPDPF, PRSS23, PSD3, RIGI, CSMD2, RAB7A, CALB1, ACTG1, ABLIM3, FUT8, UTRN, DPYD, CUX1, INPP4B, BRIP1, RABGAP1L, CSTB, GNB1,
EGFR, LOC112694756, ZMIZ1, AKAP13, HIVEP1, MBOAT2, ST3GAL6, FTL, FBXO11, ITGB4, ABL2, COL5A1, HSPA5, IL1RAPL1, RAD51B, KIAA1671, RNF217, AGO2, ECE1, NFATC2, FLNA, HSPH1, UBAP2, PCDH1, SOX5,
LAMC2, HMGA1, RUNX1, FRMD4B, ACTN1, RCOR1, KLF5, SEMA4A, MAP4K4, EFNA5, IARS1, SDCCAG8, SIPA1L3, THSD4, ACTN4, BACE2, ERGIC1, MUC5AC, ABTB2, ZFP36L1, LRP1B, AGAP1, ANKRD28, KCTD12, KIAA1549L
